Mitochondrial Function Gene Module From Cerebral Cortex PMID18849986
Mus musculus, Enrichr library HDSigDB Mouse 2021

Study: PMID:18849986
Set type: gene signatures collected for Huntington's disease research
Resource: https://www.hdinhd.org/

Genes (54):
- Asl (argininosuccinate lyase)
- Babam1 (BRISC and BRCA1 A complex member 1)
- Bad (BCL2-associated agonist of cell death)
- Bag1 (BCL2-associated athanogene 1)
- Calhm2 (calcium homeostasis modulator family member 2)
- Camk1 (calcium/calmodulin-dependent protein kinase I)
- Cdh22 (cadherin 22)
- Cdk5r2 (cyclin dependent kinase 5, regulatory subunit 2)
- Chmp2a (charged multivesicular body protein 2A)
- Commd9 (COMM domain containing 9)
- Cops6 (COP9 signalosome subunit 6)
- Cox5b (cytochrome c oxidase subunit 5B)
- Cox6b1 (cytochrome c oxidase, subunit 6B1)
- Dgat1 (diacylglycerol O-acyltransferase 1)
- Dpysl4 (dihydropyrimidinase-like 4)
- Dse (dermatan sulfate epimerase)
- Edf1 (endothelial differentiation-related factor 1)
- Eif3k (eukaryotic translation initiation factor 3, subunit K)
- Elob (elongin B)
- Endog (endonuclease G)
- Exosc4 (exosome component 4)
- Fbxl15 (F-box and leucine-rich repeat protein 15)
- Gadd45gip1 (growth arrest and DNA-damage-inducible, gamma interacting protein 1)
- Gps1 (G protein pathway suppressor 1)
- Lcmt1 (leucine carboxyl methyltransferase 1)
- Lgals1 (lectin, galactose binding, soluble 1)
- Lrpap1 (low density lipoprotein receptor-related protein associated protein 1)
- Lsm7 (LSM7 homolog, U6 small nuclear RNA and mRNA degradation associated)
- Mrpl28 (mitochondrial ribosomal protein L28)
- Mrps11 (mitochondrial ribosomal protein S11)
- Ndufa2 (NADH:ubiquinone oxidoreductase subunit A2)
- Ndufa7 (NADH:ubiquinone oxidoreductase subunit A7)
- Ndufa8 (NADH:ubiquinone oxidoreductase subunit A8)
- Ndufs6 (NADH:ubiquinone oxidoreductase core subunit S6)
- Nhp2 (NHP2 ribonucleoprotein)
- Pdcd2 (programmed cell death 2)
- Peli1 (pellino 1)
- Pes1 (pescadillo ribosomal biogenesis factor 1)
- Polr2l (polymerase (RNA) II (DNA directed) polypeptide L)
- Ppp1ca (protein phosphatase 1 catalytic subunit alpha)
- Ppp1r7 (protein phosphatase 1, regulatory subunit 7)
- Prdx2 (peroxiredoxin 2)
- Psmb3 (proteasome (prosome, macropain) subunit, beta type 3)
- Psmd13 (proteasome (prosome, macropain) 26S subunit, non-ATPase, 13)
- Ptrh2 (peptidyl-tRNA hydrolase 2)
- Rhoq (ras homolog family member Q)
- Ruvbl2 (RuvB-like AAA ATPase 2)
- Slc27a5 (solute carrier family 27 (fatty acid transporter), member 5)
- Snrpd2 (small nuclear ribonucleoprotein D2)
- Stoml2 (stomatin (Epb7.2)-like 2)
- Txnl4a (thioredoxin-like 4A)
- Ubxn6 (UBX domain protein 6)
- Uxt (ubiquitously expressed prefoldin like chaperone)
- Wipi2 (WD repeat domain, phosphoinositide interacting 2)
